Gene list: BRD-A76490030_2-[(chloroacetyl)(3,4-dimethylphenyl)amino]-N-cyclohexyl-2-pyridin-3-ylacetamide_VCAP_6.0_h_10.0_um
Species: Homo sapiens
Database: Harmonizome dataset LINCS L1000 CMAP Signatures of Differentially Expressed Genes for Small Molecules
Set type: small molecule perturbation
Association: gene-small molecule associations by differential expression of gene following small molecule perturbation
Measurement: gene expression by L1000 assay

Increased expression (137):
- INHBA (inhibin subunit beta A)
- THBS2 (thrombospondin 2)
- RCBTB2 (RCC1 and BTB domain containing protein 2)
- DNAJB4 (DnaJ heat shock protein family (Hsp40) member B4)
- VEGFA (vascular endothelial growth factor A)
- CHAC1 (ChaC glutathione specific gamma-glutamylcyclotransferase 1)
- LDLR (low density lipoprotein receptor)
- PCDH9 (protocadherin 9)
- EIF1 (eukaryotic translation initiation factor 1)
- CBS (cystathionine beta-synthase)
- CRISPLD2 (cysteine rich secretory protein LCCL domain containing 2)
- IGL (immunoglobulin lambda locus)
- IGKC (immunoglobulin kappa constant)
- SST (somatostatin)
- BMP6 (bone morphogenetic protein 6)
- HSP90AB1 (heat shock protein 90 alpha family class B member 1)
- P4HA1 (prolyl 4-hydroxylase subunit alpha 1)
- JUN (Jun proto-oncogene, AP-1 transcription factor subunit)
- GPM6B (glycoprotein M6B)
- MAN2A1 (mannosidase alpha class 2A member 1)
- ZFP36L1 (ZFP36 like 1 zinc finger CCCH-type)
- HLA-DQA1 (major histocompatibility complex, class II, DQ alpha 1)
- PLIN2 (perilipin 2)
- PFKFB3 (6-phosphofructo-2-kinase/fructose-2,6-biphosphatase 3)
- DDIT3 (DNA damage inducible transcript 3)
- HMOX1 (heme oxygenase 1)
- ARC (activity regulated cytoskeleton associated protein)
- SCD (stearoyl-CoA desaturase)
- SLC7A11 (solute carrier family 7 member 11)
- G0S2 (G0/G1 switch 2)
- GCLM (glutamate-cysteine ligase modifier subunit)
- DDIT4 (DNA damage inducible transcript 4)
- HSPA2 (heat shock protein family A (Hsp70) member 2)
- INSIG1 (insulin induced gene 1)
- BGN (biglycan)
- SLC7A5 (solute carrier family 7 member 5)
- HK2 (hexokinase 2)
- RABGGTB (Rab geranylgeranyltransferase subunit beta)
- COL2A1 (collagen type II alpha 1 chain)
- SERPING1 (serpin family G member 1)
- SHMT2 (serine hydroxymethyltransferase 2)
- CTH (cystathionine gamma-lyase)
- ASNS (asparagine synthetase (glutamine-hydrolyzing))
- HSPA6 (heat shock protein family A (Hsp70) member 6)
- DDR2 (discoidin domain receptor tyrosine kinase 2)
- PELI1 (pellino E3 ubiquitin protein ligase 1)
- CEMIP2 (cell migration inducing hyaluronidase 2)
- TXNRD1 (thioredoxin reductase 1)
- PKD1P1 (polycystin 1, transient receptor potential channel interacting pseudogene 1)
- RUNX3 (RUNX family transcription factor 3)
- COL8A2 (collagen type VIII alpha 2 chain)
- HMGCS1 (3-hydroxy-3-methylglutaryl-CoA synthase 1)
- SNX7 (sorting nexin 7)
- HSP90AA1 (heat shock protein 90 alpha family class A member 1)
- IFRD1 (interferon related developmental regulator 1)
- PEG3 (paternally expressed 3)
- GAS6 (growth arrest specific 6)
- ALDOC (aldolase, fructose-bisphosphate C)
- JUND (JunD proto-oncogene, AP-1 transcription factor subunit)
- TGFA (transforming growth factor alpha)
- CORO1A (coronin 1A)
- ZFP36 (ZFP36 zinc finger CCCH-type)
- NEAT1 (nuclear paraspeckle assembly transcript 1)
- SQSTM1 (sequestosome 1)
- CLEC5A (C-type lectin domain containing 5A)
- ROBO1 (roundabout guidance receptor 1)
- TGFBI (transforming growth factor beta induced)
- LRRC49 (leucine rich repeat containing 49)
- HNRNPH1 (heterogeneous nuclear ribonucleoprotein H1)
- CSRP2 (cysteine and glycine rich protein 2)
- COL11A1 (collagen type XI alpha 1 chain)
- PLOD2 (procollagen-lysine,2-oxoglutarate 5-dioxygenase 2)
- CXCL8 (C-X-C motif chemokine ligand 8)
- PGGHG (protein-glucosylgalactosylhydroxylysine glucosidase)
- STAR (steroidogenic acute regulatory protein)
- SEL1L3 (SEL1L family member 3)
- GLS (glutaminase)
- MAN1A1 (mannosidase alpha class 1A member 1)
- JMJD6 (jumonji domain containing 6, arginine demethylase and lysine hydroxylase)
- RGS1 (regulator of G protein signaling 1)
- IL32 (interleukin 32)
- CALCA (calcitonin related polypeptide alpha)
- FOXO3 (forkhead box O3)
- MTHFD2 (methylenetetrahydrofolate dehydrogenase (NADP+ dependent) 2, methenyltetrahydrofolate cyclohydrolase)
- DLK1 (delta like non-canonical Notch ligand 1)
- HSPA8 (heat shock protein family A (Hsp70) member 8)
- BAG3 (BAG cochaperone 3)
- MMP9 (matrix metallopeptidase 9)
- TUBB2B (tubulin beta 2B class IIb)
- PMAIP1 (phorbol-12-myristate-13-acetate-induced protein 1)
- OSER1 (oxidative stress responsive serine rich 1)
- RPL10 (ribosomal protein L10)
- MARCHF6 (membrane associated ring-CH-type finger 6)
- LRRC15 (leucine rich repeat containing 15)
- SCG5 (secretogranin V)
- SLC3A2 (solute carrier family 3 member 2)
- CEMIP (cell migration inducing hyaluronidase 1)
- WSB1 (WD repeat and SOCS box containing 1)
- ASCL1 (achaete-scute family bHLH transcription factor 1)
- PXDN (peroxidasin)
- ALDOA (aldolase, fructose-bisphosphate A)
- IL13RA2 (interleukin 13 receptor subunit alpha 2)
- MT1F (metallothionein 1F)
- ITM2C (integral membrane protein 2C)
- HSPH1 (heat shock protein family H (Hsp110) member 1)
- ADA2 (adenosine deaminase 2)
- NPC1 (NPC intracellular cholesterol transporter 1)
- AEBP1 (AE binding protein 1)
- CARS1 (cysteinyl-tRNA synthetase 1)
- PPP1R15A (protein phosphatase 1 regulatory subunit 15A)
- NR4A1 (nuclear receptor subfamily 4 group A member 1)
- NRCAM (neuronal cell adhesion molecule)
- MXI1 (MAX interactor 1, dimerization protein)
- ME1 (malic enzyme 1)
- 1060P11.3
- HSPE1 (heat shock protein family E (Hsp10) member 1)
- ADM (adrenomedullin)
- KDM3A (lysine demethylase 3A)
- SCGB1D2 (secretoglobin family 1D member 2)
- KLHL21 (kelch like family member 21)
- HSPA1A (heat shock protein family A (Hsp70) member 1A)
- HSPD1 (heat shock protein family D (Hsp60) member 1)
- H1-0 (H1.0 linker histone)
- UPP1 (uridine phosphorylase 1)
- DHCR7 (7-dehydrocholesterol reductase)
- ATF4 (activating transcription factor 4)
- PCK2 (phosphoenolpyruvate carboxykinase 2, mitochondrial)
- INSM1 (INSM transcriptional repressor 1)
- CD55 (CD55 molecule (Cromer blood group))
- NPTX2 (neuronal pentraxin 2)
- MEG3 (maternally expressed 3)
- S100P (S100 calcium binding protein P)
- VCAM1 (vascular cell adhesion molecule 1)
- BNIP3 (BCL2 interacting protein 3)
- SAT1 (spermidine/spermine N1-acetyltransferase 1)
- NACA (nascent polypeptide associated complex subunit alpha)
- DNAJB1 (DnaJ heat shock protein family (Hsp40) member B1)

Decreased expression (130):
ENPP4 NDUFA2 PEX11A HPGD CA2 NRIP1 CCNA2 MRPL39 SLIRP S100A8 AGTR1 LTF PDLIM5 DCXR ZNF185 ID2 KRT7 DLD ASPH ATP6V1H MGAT2 ADAMTS1 SNX10 AQP3 APOD
PODXL KLK3 MRPL17 PSD3 MAOA GPER1 RAMP1 CBR3 ATMIN PPP3CA KMO NKX3-1 DMAC2L KRT18 BAMBI TMX1 FOLH1 DEGS1 GHR CCNB2 GLRX HOPX ICMT ATP6V0E2 HOXA10
TRAM1 UQCR10 MYC MMD FXYD3 TSNAX CD47 CA12 ATP6AP2 EXOSC4 DAPK1 CDC20 ADCY1 MRPS16 PLAAT4 RRS1 TSC22D1 SLC39A6 RER1 LYPLA1 PCGF2 PCNA CST3 RARRES1 KCNN2
PSMD3 ZNHIT3 GATA2 NOTCH2 KIF20A GAS2L1 TRIB1 OXLD1 NBN SESN1 TPM1 PRKCA NRN1 PON2 DES B3GNT1 SSX2IP ACSL1 SPDEF RCN2 OPN3 GPRC5B KLK2 CCNF EMP3
NUP62 PSMB8 ADH5 TMEM50B PRKACB CCDC92 TMX4 MITF COX11 TMPRSS2 MAGED1 SLC1A1 SLC27A2 CLIC3 DAG1 IMP3 IGFBP3 HLF SDC2 ABHD10 GPD1L NPY INTS5 RGS2 S100A7
CTSH RRAGA ARL6IP5 TNFSF10 PLS1
